BRD-K61981833_-666_HEPG2_6.0_h_10.0_um
Homo sapiens, Harmonizome dataset LINCS L1000 CMAP Signatures of Differentially Expressed Genes for Small Molecules

Set type: small molecule perturbation
Association: gene-small molecule associations by differential expression of gene following small molecule perturbation
Measurement: gene expression by L1000 assay

Increased expression (36):
IER3, SLC2A3, 1060P11.3, ATF3, TFF3, S100A14, LIF, SINHCAF, CHI3L1, DDIT4, CA12, KLF6, ZNF24, KRT15, TNFRSF12A, CA2, PLAC8, CELF2, FXYD3, AREG, SFRP1, EGR1, AIM2, PHLDA1, MTSS1,
F2RL1, SERPINE1, ZNF586, VEGFA, GREM1, EREG, ASNS, FGFR4, DNAJA3, CHIC2, CRABP1

Decreased expression (31):
- TSPYL5 (TSPY like 5)
- LGALS1 (galectin 1)
- CD99 (CD99 molecule (Xg blood group))
- IDI1 (isopentenyl-diphosphate delta isomerase 1)
- H2BC8 (H2B clustered histone 8)
- PSMD2 (proteasome 26S subunit ubiquitin receptor, non-ATPase 2)
- TOX3 (TOX high mobility group box family member 3)
- LGR5 (leucine rich repeat containing G protein-coupled receptor 5)
- ADGRG2 (adhesion G protein-coupled receptor G2)
- ANXA1 (annexin A1)
- ALCAM (activated leukocyte cell adhesion molecule)
- GJA1 (gap junction protein alpha 1)
- ARG2 (arginase 2)
- DKK1 (dickkopf Wnt signaling pathway inhibitor 1)
- ATP5F1E (ATP synthase F1 subunit epsilon)
- PTGIS (prostaglandin I2 synthase)
- AMIGO2 (adhesion molecule with Ig like domain 2)
- MYH11 (myosin heavy chain 11)
- DNAJA1 (DnaJ heat shock protein family (Hsp40) member A1)
- PTK2 (protein tyrosine kinase 2)
- HSPH1 (heat shock protein family H (Hsp110) member 1)
- TBX3 (T-box transcription factor 3)
- COL4A5 (collagen type IV alpha 5 chain)
- HMGCS1 (3-hydroxy-3-methylglutaryl-CoA synthase 1)
- PCSK1 (proprotein convertase subtilisin/kexin type 1)
- SPOCK1 (SPARC (osteonectin), cwcv and kazal like domains proteoglycan 1)
- HSPA8 (heat shock protein family A (Hsp70) member 8)
- MPDZ (multiple PDZ domain crumbs cell polarity complex component)
- TM4SF1 (transmembrane 4 L six family member 1)
- LAMP3 (lysosome associated membrane protein 3)
- PAPSS2 (3'-phosphoadenosine 5'-phosphosulfate synthase 2)
